Organism: Homo sapiens
Source: Enrichr library LINCS L1000 Chem Pert Consensus Sigs
Set type: genes differentially expressed after treatment with a drug or compound
Resource: https://maayanlab.cloud/sigcom-lincs/#/Download

Up-regulated or higher (249):
CITED1 SATB2 KLRK1 SLC39A6 ITGAE DNAJC24 AQP4 ANOS1 AGAP1 JCHAIN ELOVL5 IGHMBP2 COL21A1 STUB1 PGGHG AGT ECI2 SFN CD44 C4BPA TM2D1 ATP6V1D NRGN TGM2 GJA1
PPARD HDGFL3 RGS4 RASA1 RHOA CXCL13 GLIPR1 MEX3D SPRED2 CD52 BAD SEC14L1 C1QA LMO3 RFTN1 NPAS3 SELENOP ALOX5AP PGC PPM1A UQCRC2 SFTPC AHCYL2 P2RX5 LMO4
ITPR1 TXNDC9 OXA1L EZH2 HOXB2 ADAMDEC1 VWA8 TNFRSF17 CHI3L1 GLUL SFTPD KRT6A OXTR GSTA4 MMP12 RNH1 LARS2 EMX2 DNAJB6 DUSP2 IFITM2 LCK PSG5 COL4A5 VTI1B
PPIC TPGS2 NUP85 SERPINE2 SFTPA2 DRC9 PAM RAI14 SPRY1 AR FMO2 STX6 SLAMF1 ARL6IP5 TOX IL2RB CD320 SUB1 JMJD6 CNN3 ELP1 KIF20A BEX1 GZMB MET
GYPC MOXD1 PEA15 LPCAT1 STAP1 CD81 SNAPC3 PRF1 TKT TYR PRDX1 APLP2 PTCH1 SPINK5 CEACAM7 HOPX COG5 COL3A1 CD59 PIP4K2B TRAF5 CDC20 SUV39H1 PDHX HEY1
DIO2 PSIP1 CTSZ FOXG1 CD27 NEK7 GASK1B VLDLR GZMH CKB GSTP1 CDK19 SPRR1B P2RX4 CTSC LAPTM5 IKBKE CCL5 SFTPB RBM34 DROSHA CD151 AIM2 RGS13 CA11
HAPLN1 CPM SPINK2 FMO5 AP1S2 DUSP14 SRSF1 BSG SLC16A1 MNAT1 ARPP21 PAX6 STK17A CA12 MRPS7 PSMA3 PLPP3 SMYD3 ADAM12 GPC4 EHBP1 TMEM259 MREG CHCHD3 CD8A
GRIA2 HPGD NES GNLY TLR4 CDH2 SIRT3 CD99 HLF IDO1 PIP4K2A A2M CTNNA1 PMP22 APOC1 NPM1 SELENOT GFAP LRRC17 SIAH2 HLA-DPB1 SLC1A3 RGS2 SLC47A1 FKBP11
ZMAT3 RAB38 TBC1D31 CYB5A IFITM3 ICAM1 GDE1 FSD1 ESR1 FGG WFDC2 WIF1 ACSL5 ITM2A PTN ITK CCND2 CD3D COL1A2 GPATCH8 DRAM1 POSTN PODXL RASGRP1 EIF1AY
PKIG MAOA CD177 TRIP6 PTTG1 NEDD9 MAP2K6 LGALS1 GATA3 POLR2L SHC1 WEE1 GZMA SLC26A3 CNR1 HLA-DQB1 ATN1 CXCL14 RHOH MSX1 IFITM1 LTA4H LPXN ADGRL3

Down-regulated or lower (247):
GALNT3, ANXA3, BICC1, MSLN, STEAP1, HOXC6, CLGN, PLLP, ATP2A3, MMD, DNAJB4, NUP93, FPR1, INSR, MT1M, SYNM, MINK1, KLK7, DDIT4, NGRN, PRSS3, DDIT3, LSM5, MPO, RNF144A,
TMX4, SARAF, FST, ZBTB10, HSPA6, CDH1, COL10A1, AGTR1, PCNA, THBS4, KRT23, CYP4F3, KRT81, SLC43A3, GABRE, GAS6, CEBPB, HERC5, RNASE2, UCP2, CYP1B1, SLC19A2, FRZB, COQ8A, PDCD4,
SLCO3A1, NEFH, ANPEP, NOP56, HAUS2, ENPP1, CNPY3, PLK1, TSPAN8, BAG3, SVIL, COL14A1, RNF128, CSGALNACT1, DNAJC3, PLN, CALCA, ID1, G0S2, ASS1, THBD, PROM1, KLF11, ANGPTL2, SH3TC1,
KLK10, TREM1, F5, EIF5A, CLC, TCN1, SLC12A2, PRPF4, ALOX5, CRISP3, ADGRG6, HMGCS1, ZNF721, FXYD2, EPB41L4B, AKR1C2, STATH, ERLIN2, TFF1, MS4A3, DKK1, MANSC1, PRKCI, STAR, ADIRF,
SIM2, L1CAM, JAG1, COCH, PDE1A, RBP4, TOB1, PHLDA1, SLC16A5, DUSP5, ATF3, NID2, REG1A, RNASE3, ATP6V1G1, ISG15, VEGFA, HSPG2, CFD, ZNF165, FOSL2, DEFA4, PTX3, KLK11, AREG,
JUND, CXCL1, SCML1, BEX4, USP22, IFI6, CARD10, NDRG1, S100A12, NET1, GLUD1, EREG, HAL, TM4SF4, SGCE, ATP6V0B, SC5D, LYZ, CLEC3B, BIK, GATA6, SUPV3L1, CYCS, VTCN1, TFDP2,
XPNPEP1, CD4, HERPUD1, PTGS2, SPINT2, DPEP1, DUSP6, CYP51A1, FAM171A1, RAP1GAP2, MX1, ZNF331, DNAJC6, PLA2G2A, NR4A2, RASA4, KLF2, OLFM4, GPX2, FADS1, FAM13A, SOX9, GPX3, DES, THBS1,
PDLIM5, OLFML2B, ZNF586, GSTM3, HSPA2, GDF15, PLAC8, IDH2, MMP3, TPPP3, DEFB1, PEBP1, PELI1, CALCB, PRELP, IKZF1, IER3, COMP, CLDN1, ATP8B1, MT1F, CXCL8, TIPARP, AFF1, ISL1,
LDB3, JUP, TSPYL5, ADD3, UBAP2, MUC5AC, GREM1, HSD17B7, TUBB6, TES, ARG2, ARHGAP29, EPCAM, HEBP2, BIRC3, SERINC5, TIMM17B, CXCL5, TKTL1, RRAGD, PRTN3, MSMO1, ZNF160, IL1R1, PRG2,
SST, AOPEP, PTGES, CRISPLD2, NKX3-1, HBEGF, COX7A1, COLEC11, RIPK2, LCN2, CLEC5A, FOSB, PRR4, PDE8A, TUFT1, F2RL1, PEG3, KLK6, EPX, FAM111A, S100P, SLC38A2

Gene set: SB-203186
